# multiple sclerosis DOID-2377 human GSE23832 sample 746

Organism: Homo sapiens
Source: Enrichr library Disease Perturbations from GEO
Set type: genes differentially expressed in disease samples or models against controls
Resource: http://www.ncbi.nlm.nih.gov/geo/

Up-regulated or higher (337):
ABCA1, ABCC3, ABCG1, ACOT2, ACP2, ADAMDEC1, ADGRE1, ADGRE4P, AKR1C1, AKR1E2, ALDH2, ALDH3A2, ALDH7A1, ANG, ANK3, ANKRD22, ANOS1, ANXA4, AOPEP, APOC1, APOOL, AQP9, ASGR2, ATOX1, ATP13A3,
BCL2A1, BCLAF3, BIVM, BMS1P20, C3, CABLES1, CAPG, CCDC190, CCDC32, CCL18, CCL2, CCL3, CCL8, CCR1, CCR4, CCRL2, CD109, CD274, CD300E, CD80, CDK14, CEP170P1, CES1, CETN3, CFAP161,
CFAP418, CFB, CFH, CLEC4D, CLEC4E, CLEC5A, CLEC6A, CREB5, CRYAB, CTNND1, CTSH, CTSK, CXCL11, CXCL16, CXCL2, CXCL5, CXCL8, CYB561A3, CYB5A, CYP2S1, CYP4A11, CYP8B1, DAOA-AS1, DDO, DDX12P,
DENND3, DLL1, DMXL2, DNAI3, DNAJB4, DPH6, DRAM1, DRICH1, DSC2, DSE, DSEL, DUSP1, DUSP10, EGR1, ELOVL4, ENC1, ENPP2, EPB41L3, EPSTI1, ERC2-IT1, ETV5, F2RL1, FAAH2, FAM110B, FAM99A,
FARSB, FBN2, FBXO45, FCAR, FCGR1CP, FCGR2A, FCHO2, FFAR2, FHIP1A, FLJ32742, FLVCR2, FMN1, FMO4, FNIP2, FOS, FPR1, FPR2, FSD1L, FSHR, FUNDC2, FZD6, GAGE8, GJB2, GK, GLB1L,
GPAT3, GPR63, GPR84, GSDME, GSN, GSTM1, GSTM2, GSTM3, GSTM5, H1-0, H1-6, H2AC4, HBEGF, HBG2, HERC5, HERC6, HK2, HLA-DRB4, HNRNPCL1, HPSE, HSD17B14, ICAM1, IDO1, IFI44, IFI44L,
IFITM1, IFT122, IL18, IL1A, IL1B, IL1R1, IL4I1, IRAK3, JUP, KCNJ15, KCNJ2, KITLG, KYNU, LACC1, LAMP1, LGALS2, LGALS3BP, LHFPL2, LILRA1, LILRA2, LILRA5, LILRB1, LIN28B, LINC00339, LOC157740,
LOC642846, LRP12, LRRC37A3, LRRC37A4P, LRRC63, LRRK2, LSM10, LYN, MACC1, MET, MFSD2A, MGST1, MIR147B, MIR155HG, MIR21, MIR31HG, MMP14, MMP9, MOP-1, MPEG1, MREG, MRPL46, MS4A7, MSANTD3, MTHFS,
MTX2, MXD1, MYO10, NAMPT, NAP1L3, NCEH1, NFKBIA, NFKBIE, NLN, NOC3L, NR1H3, NUPR1, OAT, OCLN, OLFML2B, OR2L8, OR51B5, OR5B21, OR8G2P, OVOS2P, PADI2, PAPSS2, PDCD1LG2, PDPN, PEA15,
PIR, PLA1A, PLA2G4C, PLAU, PLAUR, PLD1, PLIN2, PLSCR1, PLTP, POF1B, PPIF, PSAT1, PSMA6, PSTPIP2, PTGR1, PTGS2, PUS3, PUS7, QPCT, RAB13, RASSF4, RAVER2, RBX1, RIC3, RLN2,
RNASE1, RNF144B, RPS10P7, RPS26, S100A4, S100A8, SAMD12, SASS6, SCD, SDC4, SEMA3A, SEMA3C, SEMA4A, SERPINA1, SERPINE1, SGPP2, SH3PXD2B, SIGLEC10, SIPA1L2, SIRPB1, SIRPD, SLC11A1, SLC16A6, SLC1A3, SLC25A19,
SLC31A2, SLC39A8, SLC43A3, SLC4A10, SLC7A11, SLC8A1, SLC9B1, SMAD1, SMPDL3A, SNHG28, SNORD116-12, SNORD116-2, SNRPF, SOD2, SPARC, SPATA12, SPATA31A1, SPRED1, SSR4P1, ST14, ST3GAL1, STEAP3, STS, TAF9B, TAS2R31,
TAS2R43, TAS2R60, TATDN1, TBC1D8B, THNSL1, THNSL2, TLR2, TM6SF1, TMEM176A, TMEM218, TMEM232, TMEM38B, TMTC1, TNFAIP6, TNFRSF9, TNFSF13B, TNIP3, TNS3, TPH2, TRIM16, TRIM50, TSPAN33, TXLNB, USP18, VNN1,
VNN3P, VRK2, VSIG4, WNT5A, XRCC4, ZC3H12C, ZNF267, ZNF326, ZNF483, ZNF749, ZNF804A, ZRANB3

Down-regulated or lower (263):
AACS, ABCA13, ABCD2, ACTA2, ADGRG1, ADGRG5, ADHFE1, ADRB2, ALDH1A1, ANKRD20A11P, ANXA3, APOBEC3B, APOBEC3F, APOBEC3G, APOL4, ARL13A, ARL17B, ARMC9, BANK1, BCORP1, BPI, C12orf75, C1orf21, CAMP, CARINH,
CCDC88C, CCL5, CD160, CD163L1, CD200R1, CD24, CD79A, CD8A, CDC42EP4, CDKL5, CEACAM1, CEACAM8, CFAP97D1, CHST13, CLDND2, CLEC10A, CLEC12A, CPA3, CR2, CRISP3, CST1, CST7, CTAGE7P, CTSF, CTSW,
CTTNBP2, CX3CR1, CXCL10, CXCR3, CXCR6, CYP11B2, CYP2B6, DDX3Y, DEFA3, DGKD, DHRS3, DHRS9, DIP2A, DIS3L, DND1, DSC1, DTHD1, EIF1AY, EOMES, ERAP2, ERG, F13A1, F2R, FABP4, FAHD2A,
FASLG, FCER2, FCRL1, FCRL2, FCRL5, FCRL6, FGFBP2, FKBP6, FLJ25715, FLJ45950, FLT3, FOLR2, GGTA1P, GLCCI1, GNLY, GOLGA8N, GOLGA8O, GOLGA8S, GPR75, GSDMA, GSDMB, GZMA, GZMH, GZMK, H2AC17,
HBA1, HDC, HGF, HLA-DRB1, HMOX1, HP, HSD3B2, HTATSF1P2, IGF1, IGHG1, IGHG4, IGKC, IL12RB2, IL18RAP, IL2RB, IL3RA, ITM2C, JCHAIN, KDM5D, KIR2DL2, KIR2DS1, KIR3DL1, KIR3DS1, KLHL13, KLRB1,
KLRC1, KLRC3, KLRC4, KLRD1, KLRF1, KLRG1, KLRK1, KRT6B, KRTAP5-5, KRTAP5-7, KRTAP6-2, LCN2, LGMN, LGR6, LIAT1, LINC00299, LINC00328, LINC00917, LINC01356, LINC02878, LOC389834, LOC441956, LPL, LTF, MARCO,
MATK, ME1, METTL27, MMP8, MNDA, MS4A1, MSR1, MTSS1, MYBL1, MZB1, NCR1, NEK2, NFXL1, NKG7, NRCAM, OLFM4, OR1F2P, OR52K3P, OR5B2, OR6Q1, P2RX5, PADI4, PAX5, PDGFD, PLA2G4F,
POLR1HASP, PRF1, PRKG1, PTGDR, PYHIN1, RAB27B, RALGAPA1, RALGPS2, RHOBTB3, RNASE2, RNASE3, RNF125, RNU2-1, RNU4-2, RNU5A-1, RNU5B-1, RNU5E-1, RPS4Y1, RRM2, S1PR5, SAMD3, SCARNA1, SEC14L2, SELENOP, SEPTIN3,
SH2D1B, SIGIRR, SNORA14B, SNORA23, SNORA3A, SNORA61, SNORA75, SNORD116-21, SNORD116-23, SNORD116-24, SNORD116-25, SNORD116-26, SNORD116-6, SNORD25, SNORD29, SNORD32B, SNORD34, SNORD36A, SNORD49B, SPIN4, SPON2, SPP1, ST8SIA6, STAC, STARD9,
STBD1, STEAP4, SYNE1, TARP, TCL1A, TET1, TGFBR3, THBS1, TIAM1, TIGIT, TIMD4, TLE1, TMT1A, TP53I3, TRGC2, TXLNGY, UHRF2, UPF3A, UPK3BL1, USP28, USP9Y, UTS2, UTY, VCAN, XCL1,
XCL2, YPEL1, ZDHHC14, ZFY, ZNF132, ZNF266, ZNF320, ZNF439, ZNF587, ZNF702P, ZNF718, ZNF763, ZNF90

Study: GSE23832
